# PAX2

Organism: Homo sapiens
Source: Harmonizome dataset CM4AI KOLF21J CRISPRi Gene Perturbation Atlas
Set type: gene perturbation
Association: gene-gene perturbation associations by differential expression of gene A following perturbation of gene B
Measurement: gene expression by RNA-seq

paired box 2. PAX2 encodes paired box gene 2, one of many human homologues of the Drosophila melanogaster gene prd. The central feature of this transcription factor gene family is the conserved DNA-binding paired box domain. PAX2 is believed to be a target of transcriptional supression by the tumor suppressor gene WT1. Mutations within PAX2 have been shown to result in optic nerve colobomas and renal hypoplasia. Alternative splicing of this gene results in multiple transcript variants. [provided by RefSeq, Dec 2014] (NCBI Entrez Gene Database, 5076)

Increased expression (220):
FOXD1, CD38, TMPRSS4, MDGA1, GJB5, ENTPD3, EGFL6, GNRHR, MST1R, GREM1, SERPINA10, C1QTNF8, LDB3, RNF17, FUT3, CD300LF, SLC22A9, SLC23A1, CCDC83, MAJIN, SLC10A6, NSG2, BTBD16, LPAR5, GNAT3,
RHEX, RGS4, GPR52, SLC28A2, USP26, LRRD1, OCSTAMP, COX4I2, NDRG1, WEE2, ENTHD1, OVGP1, NRN1, P2RY2, PI16, DUXB, RFPL3, CCDC190, TAS2R1, FABP4, SCNN1G, LRRC53, TKTL1, TNFRSF9, ADTRP,
PPBP, C3orf22, ANKRD22, OTUD6A, GNLY, LOC390937, OR9H1, IRAG2, OTOA, GBP1, RUNX3, SPATA31C1, SRGN, TTR, SPATA22, PHF24, H2BC1, TTLL13, TEKTL1, C3orf85, LOC124906010, ARMH2, CCDC197, MPIG6B, DIPK1C,
CBLIF, LY6H, IMPG1, SELL, CACNA1S, TMEM235, TNFRSF17, MAGEB3, PCDHA3, RAB44, IZUMO4, ATP13A5, SCRT2, SLAMF8, SPDYC, DYNLRB2, GATA1, NDP, COX8C, WNT9B, OPN4, LRRC3C, CCR4, PTTG2, HBB,
PPEF2, MRLN, ZNF541, CDC20B, EBLN1, ADAM7, SLC6A17, MAB21L1, CGB2, IL17REL, CABP7, NGB, USP17L7, FADS6, STMND1, NLRP14, ACSM1, AGR2, GPR50, SMIM22, C22orf42, THBD, LHX5, CD28, GSC2,
EFCC1, SERPINB3, OTP, DRC7, GOLGA8R, PENK, LYZ, DLX3, PLA1A, CFI, SAMD9, KCNV1, ITGB3, ARL13A, ZC3H12D, DMRT2, PDK4, FUT6, FCAR, BPIFC, SLX1A, SERPINC1, NXF2, CPLX3, UBE2NL,
TCN1, ARSH, SCIN, CACNG3, SNAI2, GALP, GALR2, FOXP3, NMUR1, SPDEF, TMPRSS15, NLRP7, GMFG, KLF5, RPS11, TRPC3, MMP16, FGF11, CACNB4, TASOR2, EPHA1, CTF1, RLIG1, CAPZB, BBS9,
SRGAP1, RGS16, SYK, TMEM185B, POFUT2, MYZAP, RELA, SNX33, FGF16, ANP32A, RC3H2, CDC23, PDE10A, KIAA0319L, DHFR2, DEXI, CRAMP1, BGN, SNTB1, C11orf16, SNU13, RBM39, EGLN2, CNTFR, PLEKHA7,
TSPAN4, NECTIN2, ATF5, PABPN1, PLCB1, ARHGAP39, ASPN, ZNF43, TMEM41A, FAM227B, ADGRB3, SCIMP, BMP8A, PARVG, OPA3, TFPI2, SNX9, SNX32, DNAJC2, SDHB

Decreased expression (98):
DDIT4L CLDN5 UNC13C RASA4B SHC4 RNF39 SOST SPINT4 PSTPIP1 STAB1 VAX2 GBP4 SPOCK2 LAT VN1R1 ABO CDX4 DEFB131B ZNF98 TMPRSS11A COL20A1 SOX7 EBF4 LCNL1 FAM209A
CFAP126 RASGRP3 RIPPLY2 UTS2R SFRP5 SAMD5 SLC17A6 RGS19 PIH1D2 C1orf167 MEGF10 MCEE EXD2 TP73 NAP1L5 IFIT1 PAH MRPL3 NBPF3 MMP19 SULT1C4 SF3A2 VANGL2 MTHFR NPIPA5
CYTIP PELI1 GRIK2 ADCYAP1R1 GOLGA5 SLC5A5 PYDC1 GPR34 SNPH GJD3 C11orf58 SHBG TIGD6 KDM6B NRARP SFR1 YEATS2 ZNF594 MYO6 SDC1 COX6B2 NDUFB3 CCDC127 TOGARAM1 SLC4A2
AQP3 RHEB ANKRD50 MFN2 MRPL57 UNC119B KMT5C CCDC6 XRCC6 CNTD1 TTC39C PEAK1 NDUFB10 SEL1L3 FIGNL1 CDC26 IL6ST ITGAE TBC1D24 ADSL RDH14 RAB20 VIPAS39
